# A-VN-1203-2004(H5N1)_Day1-10^2pfu_22074594_GSE33263

Organism: Homo sapiens
Source: Harmonizome dataset GEO Signatures of Differentially Expressed Genes for Viral Infections
Set type: virus perturbation
Association: gene-virus associations by differential expression of gene following viral infection
Measurement: gene expression by microarray

Increased expression (300):
SHE ADAM22 ORMDL1 SHISAL2A ZMYM2 DERA UFSP2 LSM12 CCDC3 TACR2 GRPR CSN1S1 SBNO1 DDX11 KCNB1 P2RY13 MRPL33 CDH5 COX19 VMP1 EBPL TRPV1 GTF2A1 CIAO2B UFL1
ZNF222 CNNM3 AKAP17A CYTOR NEK8 SALL4 CDC42EP1 EFCAB12 LOC100507599 TPST1 SNX21 OR6T1 GFAP FAM3A TP53I13 METAP1 POMC RALGPS1 RYR1 RHBDD3 IL17B WARS2 SPP2 DLD SASS6
RTRAF ZNF778 STK36 ZNRF4 ZMAT4 DYNLT2 CDIPT TBC1D8B TNFRSF1B FKBP14 COMMD5 SCGB2A2 GLYCTK RAMP3 OR2A9P TBL1Y NHERF2 AHCTF1 ADGRL2 TMTC1 GPBP1L1 NAP1L3 FOXJ2 OGFOD1 ARHGEF10
MYH7 TRIAP1 NLGN2 DENR CLDND2 PRR23A ITGB5 GSTZ1 PYROXD1 SPMIP4 CTTNBP2 LYSMD1 UNC119 STAMBP ARB2A FH GBF1 SERINC4 SLC25A35 IMP3 FBXL8 TRMT1 OTOP2 NUCKS1 SP5
GFER CLEC12B ZFP1 FGF18 DHRS13 RSPH3 FEM1A DCST1 TSNAX ZNF382 CARMIL1 GLIPR1L2 LRRTM2 MEA1 PTPN14 PLA2G4E NTT COPZ2 CES5A ADIPOQ CAMK4 APLF TMBIM4 MAP2K6 ALMS1
TRNT1 LOC285740 ADPGK C19orf25 ADIPOR2 PRAMEF12 ATPAF2 BTBD7 CAPN3 KLHL2 NDUFA2 PMF1 RAB3C LOC257396 ZNF251 RGS16 SLC25A19 GINS3 LOC647323 SOX6 CD300LD MARCHF6 ANKRD11 PHEX HMG20A
CNEP1R1 SPESP1 PRNP ALOX12P2 FMO3 PYCARD MRPL51 TXNDC11 SLC50A1 MRFAP1 VCP ATXN7L2 ZNF280B TMPRSS7 SBDS PHF3 EVI2B FCER2 BRMS1 GZMH HUWE1 C3orf18 CMBL DHRS12 ZNF707
FSD1 APBA3 ZFP14 OSMR ASTL AMPD2 CKAP2 BEX3 TCTN2 CRAT ATL1 RUMY4 MYL12A ARMC7 TAF7 NFE2L2 ZNF75D CLCN1 UTP11 PRR15L MRPL45 USP16 YTHDC1 ZKSCAN1 BTBD2
FAM111A ZFP2 LOC100996291 SFMBT2 ZNF211 SLC9A5 CCL5 TADA2A IER5L CEP68 CSMD2 UBE2Z SOHLH1 SERINC2 ZBTB10 OR11H4 SLC38A3 DYNC2I2 RDM1 NSUN2 SKIL OR4C1P PROZ COPS4 LYRM1
CRHBP FMN2 KCTD7 GALNT10 TBC1D5 NPM2 CHRNA6 CDPF1 CDC25A ZW10 NPL DRAP1 ABCF3 ANKHD1-EIF4EBP3 KLHL18 HIVEP1 RERGL WWC3 PRPH CABP5 RAB32 MAP1A NIBAN1 PTPN4 GABRA2
SLC26A6 CSF3R MUC15 POLR1E MYO5C PARG LYZL6 SIRT4 SLC13A2 TAF1 RPL24 PTGES3 FCRL3 MAP3K13 ADARB1 ANKRD44 MYL12B TBC1D13 PLPP2 ATP13A2 ENOX1 LOC440434 INHA MEIS1 TBC1D7
RALBP1 GPR22 FAM107B ASB18 KIAA0930 RCN3 NISCH EDC4 CYP11B1 CBLN2 PDIA3 ANXA2P3 MYMK AGL LMX1A WDR72 H1-6 ALKBH6 ABCG4 PPP1R14A B4GALT2 ZNF263 SLC12A6 OSBPL10 DLEU7

Decreased expression (300):
COL1A2 EDEM1 RNF180 NPY1R TP53TG3 BORCS6 AKAP6 ERAL1 SERPINB2 GJA3 ADCYAP1R1 PCSK7 HOXC4 TSLIG1 DCXR KATNAL1 SETD3 LTB4R2 ERCC5 PNPLA7 TET2 CST11 FLJ25715 TGIF2LY TMEM182
PLPP4 EFCAB11 RFX4 ATP5PF NETO1 MYO15A LOC221814 GABRB1 ING3 MIR23AHG PRRC1 KCNK13 CCNJL DDX24 MYCBP2 MRPS23 VSTM5 AAMDC NAT8B STARD8 GOT1 TGS1 CRIPT SCO2 CCDC116
BPI TSPY1 SDHAF4 PCSK9 SP100 ZNF692 RALGAPA1 FOXP2 RCC2 COL14A1 CCDC198 DAPL1 MKS1 VPS53 SH3BGRL KIAA1549 DTNB EPO GNG4 ZNF404 FRMD4B KLK12 ASZ1 SVEP1 TMTC2
RPTOR FABP7 MGC27345 CST7 TCEAL2 SNX30 KIF5A KCNK5 SKIC2 DCAF6 SMA4 HEATR3 RP9 TCF20 ADRA1A TNFSF14 SEC31A CDC73 NR4A1 MAGEH1 NEUROG3 MCCC1 HIGD2A MALL LILRA4
MRPL47 CKB PEX19 TIMP2 PYY PACC1 TMPRSS11E BBS2 ESRRB KRT86 BRME1 BCAT2 GATAD1 HIP1R CMTM3 FIBCD1 GOLGA7B ZC3H10 MFN1 JAKMIP1 PXDN DUS1L CALN1 SMPD3 FGG
SOAT2 AP3M2 TRIM46 OR6C2 MINAR2 PRDM1 KCNJ15 EFNA2 KIF13A RBM20 INSL6 HCFC1R1 BMP3 PTMS NDUFA12 DNM1L NTN3 HMBS PDHX HSPA4L MPDU1 KIAA1586 SOCS4 LZIC LIG4
CPN2 GMCL1 EMC2 PPIG ATP2B4 BCL11A GPSM1 C3AR1 NOS1 PITPNM2 TRHR MYOT NXPH4 FANCD2 SRSF12 CPNE5 ACOX2 PWWP2A GLB1L2 CDCA7 ZNF525 HTATSF1 ZNF564 AP3D1 ALPK2
AP1G1 FUNDC2 IL2RG CMTM8 GNRHR IFNAR2 FAM199X KCNQ1 CSTA LINC00294 GPR107 POU2F2 BAG3 ZNF804A ANAPC1 COMMD10 ANXA6 ZNF440 SCAP SLC25A6 FPR3 GNAT2 TOR3A FAM223B ARL6IP5
NLRP1 KIF23 EIF3I LOC340107 TSPAN3 TMEM203 PIN4 SLITRK6 ZBTB24 TMED5 CADM3 UTP14C RPS2 KRTAP17-1 VPS26B METTL16 MOXD1 DNAH2 DNAH17 TUT4 GARIN4 ZCCHC17 IFT140 MUC2 KLF9
CXCR5 BRSK2 NLGN4Y TSPYL1 RIC8A SLX9 TYW1 ASB10 AGBL4 PCDHA9 UGT2A1 TIMP4 TAF4B TEKT1 SPECC1 USP3 A1CF NCR1 WFDC2 PAX8 LMAN1L CREB3L4 MON2 FOXN1 APBB1IP
HCRTR2 TAC3 PKD2L1 CNOT1 PAQR7 CORO1A COCH KMO NLRP4 CCDC34 TAS1R1 RRP7A SEMA5A UVSSA LMAN2L LIMCH1 UBQLN4 CDCA4 NLRC3 ADGRV1 ATAT1 SMPD4 ANKRD13C-DT ADGRA3 ZNF611
GPX5 KALRN CEP85L DPF2 ZFP3 KLHL14 OSBPL1A PIGZ CIRSR TMEM242 ISG20 VWA3A HAUS8 TTC8 CDK18 LGI2 WDR37 FAM182B TOP1MT HGS DPAGT1 TSPY4 FGD3 NGF PCDHB19P

Study: GSE33263
Link: http://www.ncbi.nlm.nih.gov/geo/query/acc.cgi?acc=GSE33263
